Organism: Homo sapiens
Source: Harmonizome dataset Carcinogenome Chemical Perturbation Carcinogenicity Signatures
Set type: small molecule perturbation
Association: gene-small molecule perturbation associations by differential expression of gene following small molecule perturbation
Measurement: gene expression by L1000 assay

Increased expression (28):
- GPER1 (G protein-coupled estrogen receptor 1)
- ABCC5 (ATP binding cassette subfamily C member 5)
- HBA1 (hemoglobin subunit alpha 1)
- INPP4B (inositol polyphosphate-4-phosphatase type II B)
- CDPF1 (cysteine rich DPF motif domain containing 1)
- VGLL4 (vestigial like family member 4)
- SQOR (sulfide quinone oxidoreductase)
- TBX2 (T-box transcription factor 2)
- HBB (hemoglobin subunit beta)
- TIPARP (TCDD inducible poly(ADP-ribose) polymerase)
- ACSL5 (acyl-CoA synthetase long chain family member 5)
- DHRS2 (dehydrogenase/reductase 2)
- BAX (BCL2 associated X, apoptosis regulator)
- MAP2K5 (mitogen-activated protein kinase kinase 5)
- DDB2 (damage specific DNA binding protein 2)
- RUVBL1 (RuvB like AAA ATPase 1)
- ACAA1 (acetyl-CoA acyltransferase 1)
- IL1B (interleukin 1 beta)
- TICAM1 (TIR domain containing adaptor molecule 1)
- FCHO1 (FCH and mu domain containing endocytic adaptor 1)
- HLA-DRA (major histocompatibility complex, class II, DR alpha)
- AEN (apoptosis enhancing nuclease)
- ENGASE (endo-beta-N-acetylglucosaminidase)
- FAIM (Fas apoptotic inhibitory molecule)
- ACTR1B (actin related protein 1B)
- DKK4 (dickkopf Wnt signaling pathway inhibitor 4)
- SERF1A (small EDRK-rich factor 1A)
- RFXANK (regulatory factor X associated ankyrin containing protein)

Decreased expression (41):
SLC35B1, COG7, GOLT1B, KIF14, DCK, TIMP1, TSPAN4, CTNND1, PSRC1, KRT14, RXYLT1, RECQL, TTK, LTBR, CLEC7A, SOCS6, SEMA3A, CMAS, SGK1, PYROXD1, POLR3E, SMCO4, ARMCX5, PGM3, INTS13,
VASH1, BMAL2, GTF3C1, ASPM, NGRN, METTL25B, GIMAP4, PPP4C, ORC3, RPS5, PRCP, EDIL3, MED21, TRMT2B, ANG, PALB2

Set: CRCGN016_MCF10A.WT.HP_24H:O07
BRD-K61463582 98.45 um perturbation at 24 h in MCF10A.WT.HP (Carcinogenome)
